Set: LJP009 HCC515 24H-sunitinib-3.33
Species: Homo sapiens
Database: Enrichr library LINCS L1000 Chem Pert
Set type: genes differentially expressed after treatment with a drug or compound
Resource: https://clue.io/

Up-regulated or higher (38):
- CDC20 (cell division cycle 20)
- GPM6B (glycoprotein M6B)
- EGR2 (early growth response 2)
- BEX1 (brain expressed X-linked 1)
- KIF20A (kinesin family member 20A)
- CSF2RB (colony stimulating factor 2 receptor subunit beta)
- GREB1 (growth regulating estrogen receptor binding 1)
- FCER1A (Fc epsilon receptor Ia)
- TMSB15A (thymosin beta 15A)
- PTTG1 (PTTG1 regulator of sister chromatid separation, securin)
- UBE2S (ubiquitin conjugating enzyme E2 S)
- RTN1 (reticulon 1)
- PDGFC (platelet derived growth factor C)
- LMO4 (LIM domain only 4)
- FOSL1 (FOS like 1, AP-1 transcription factor subunit)
- KIF14 (kinesin family member 14)
- ADCY1 (adenylate cyclase 1)
- PSRC1 (proline and serine rich coiled-coil 1)
- DLC1 (DLC1 Rho GTPase activating protein)
- RBP1 (retinol binding protein 1)
- KLF4 (KLF transcription factor 4)
- OLFM1 (olfactomedin 1)
- EFEMP1 (EGF-like fibulin extracellular matrix protein 1)
- CCN1 (cellular communication network factor 1)
- GOLM1 (golgi membrane protein 1)
- PIK3CB (phosphatidylinositol-4,5-bisphosphate 3-kinase catalytic subunit beta)
- ACTN1 (actinin alpha 1)
- APOD (apolipoprotein D)
- OXTR (oxytocin receptor)
- SCGB2A2 (secretoglobin family 2A member 2)
- YKT6 (YKT6 vesicular SNARE protein)
- ELOVL2 (ELOVL fatty acid elongase 2)
- ABAT (4-aminobutyrate aminotransferase)
- SLC11A2 (solute carrier family 11 member 2)
- RAD21 (RAD21 cohesin complex component)
- TFF1 (trefoil factor 1)
- TMT1A (thiol methyltransferase 1A)
- IRS2 (insulin receptor substrate 2)

Down-regulated or lower (39):
MYC, ADGRF5, VCAN, RBM34, HLA-DRB1, LOC100505650, FABP5, NFKBIA, TUSC3, HLA-DRA, MALL, CP, IFITM1, GUCY1A1, EIF5A, KRT6B, KCTD12, CEACAM6, FXYD2, SNRPD3, SOX4, EFNA1, HLA-DPA1, DUSP6, CD74,
CDC45, HMGB3, AKR1C3, PLAAT4, IMPA2, GUSBP3, VAV3, REG1A, CASP6, DDIT4, LCN2, KDELR3, ZNF395, PLAGL1
